Set: CPC009 MCF7 6H-BRD-K79222491-10.0
Species: Homo sapiens
Database: Enrichr library LINCS L1000 Chem Pert
Set type: genes differentially expressed after treatment with a drug or compound
Resource: https://clue.io/

Up-regulated or higher (85):
CCND2 DPYSL4 ULK2 IER3IP1 EGFL7 ADRB3 DYNC1LI2 ACTL7A RIPOR1 MSX1 RHOG IMPG1 RABEPK GUF1 DKFZP434A062 PHC1 KCNA3 PRR14 WWC2 PSG3 NOC2L TBC1D1 KIF22 LOXL2 CAPG
EID1 KLRC3 PPP1R10 NEU2 COPZ1 PRCP CLOCK CDC14B KCNK15 IGF2R KIR2DS3 ITIH4 NR4A3 AURKA TEAD3 P2RY2 ZMYM6 NPR2 ANGPT2 ATG3 CARMIL1 CD47 IDS ITCH YME1L1
IGFALS PTPRO NRG1 MIIP TP53AIP1 CIB2 NPAT LGR4 IDH3G EI24 ATP8B2 SEC63 PRR16 AOX1 LGI2 ADIPOR1 COPE TGM2 APMAP ATP2B1 NEUROD6 RPAP1 MAPKBP1 COLGALT2 ENDOU
SMYD3 ZNF148 BCKDHB CYP1A2 ADAM17 CELF2 C11orf71 HLA-DRA CACNB1 AP1M2

Down-regulated or lower (102):
ADAMTS8 ALDOC AMDHD2 ANGPTL2 ANKRD10 ANKRD36BP2 ANXA5 AOAH APEH APLP2 AQP4 ARHGAP25 ARHGAP32 ATG12 ATP9A ATXN7L1 BCAT1 BTG3 C5 CALM1 CAPNS1 CAPRIN1 CASP10 CASP3 CD3G
CD4 CGGBP1 CHI3L1 CHTOP CLTA COPS7A CRHR1 CRIM1 CROCC CSNK2A1 CTRL CYLC1 CYP2A6 DAG1 DAXX DDA1 DDX41 DMAC2L DNAJA3 DNAL4 DUS1L DUS2 DYNLT3 EBF2 EED
EGFR ELK4 ERAP1 FAM13A FCER1G FDFT1 FUT3 GDI2 GNG11 GNPDA1 GOSR1 GPR161 GREM2 HDGFL3 HEXA HFE HROB HSF1 HTATSF1 ICAM1 IGFBP1 JMJD6 KLF9 MAP2K5 NOSIP
NOTCH1 NUP93 NUSAP1 OXA1L OXCT1 PAXBP1 PCM1 PGRMC1 PHGDH PPIL2 PRAF2 RAB11B RAC2 RAD9A RHOV RPN1 SESN1 SFN SLC52A1 TFDP1 TMCO1 USP14 XPNPEP1 ZBTB3 ZNF586
ZXDB ZXDC
